# BRD-K61033289_15-Deoxy-?12,14-prostaglandin J2_HCT116_6.0_h_10.0_um

Organism: Homo sapiens
Source: Harmonizome dataset LINCS L1000 CMAP Signatures of Differentially Expressed Genes for Small Molecules
Set type: small molecule perturbation
Association: gene-small molecule associations by differential expression of gene following small molecule perturbation
Measurement: gene expression by L1000 assay

Increased expression (111):
KRT6A, GLUL, SBF1, HOPX, SC5D, AKR1C2, SPRR3, S100A7, COL4A5, ADA, CLGN, PRKCI, TRIM29, HSD17B6, DNAJB1, FN1, HSPA6, S100A2, AEBP1, FEZ1, SERPINB3, MAP7, S100A9, DNTT, GATA6,
FHL1, CD52, CTSB, VWF, CLU, ABCB6, AKR1B10, TIMP3, NEAT1, VEGFA, SQSTM1, IRAG2, PPL, SPRR1B, AKR1C3, AHNAK2, SFTPA2, ABHD4, PDZK1IP1, MMP19, GCLC, S100A8, KRT16, CALM3, ATF3,
APLP2, TXNRD1, MICALL1, SFTPC, LYPD3, EGR2, WSB1, TMEM158, XIST, ATP1B1, AKR1C1, CES1, GPX2, SLC7A11, SPARCL1, ANPEP, UGDH, BAG3, TCF4, SLC3A2, SFN, G6PD, ALDH3A1, GCLM, CLCA2,
MCOLN1, CSTA, PEA15, SEL1L3, ABCC1, FTH1, ARID5B, CD9, HMOX1, SLC2A1, KRT5, IER5, FGG, 1060P11.3, THBS1, ADM, RGCC, DDX17, DDIT4, SOCS2, KRT14, SFTPD, GFOD1, DSG3, PLXNB2,
FABP4, SERPINB13, KRT17, SPRR1A, VTCN1, KRT6B, IGLL1, EPAS1, NQO1, KYNU, PLPP3

Decreased expression (63):
- ADAMTS1 (ADAM metallopeptidase with thrombospondin type 1 motif 1)
- ADGRE5 (adhesion G protein-coupled receptor E5)
- ASCL1 (achaete-scute family bHLH transcription factor 1)
- ATP5IF1 (ATP synthase inhibitory factor subunit 1)
- AXL (AXL receptor tyrosine kinase)
- BEX3 (brain expressed X-linked 3)
- CCND1 (cyclin D1)
- CDC25B (cell division cycle 25B)
- CDKN1C (cyclin dependent kinase inhibitor 1C)
- CDKN2C (cyclin dependent kinase inhibitor 2C)
- CRABP1 (cellular retinoic acid binding protein 1)
- CREB3L1 (cAMP responsive element binding protein 3 like 1)
- CRIP1 (cysteine rich protein 1)
- CXCL8 (C-X-C motif chemokine ligand 8)
- CYBA (cytochrome b-245 alpha chain)
- DDX3Y (DEAD-box helicase 3 Y-linked)
- DEPTOR (DEP domain containing MTOR interacting protein)
- DKK1 (dickkopf Wnt signaling pathway inhibitor 1)
- DUSP4 (dual specificity phosphatase 4)
- ERBB2 (erb-b2 receptor tyrosine kinase 2)
- FAM171A1 (family with sequence similarity 171 member A1)
- FCGBP (Fc gamma binding protein)
- GOLM1 (golgi membrane protein 1)
- HOXA10 (homeobox A10)
- ID2 (inhibitor of DNA binding 2)
- IFI44 (interferon induced protein 44)
- IFITM2 (interferon induced transmembrane protein 2)
- IFITM3 (interferon induced transmembrane protein 3)
- ITGA6 (integrin subunit alpha 6)
- KLF2 (KLF transcription factor 2)
- KLHL21 (kelch like family member 21)
- KLHL41 (kelch like family member 41)
- LMO2 (LIM domain only 2)
- MARCKS (myristoylated alanine rich protein kinase C substrate)
- MBNL1 (muscleblind like splicing regulator 1)
- MGLL (monoglyceride lipase)
- MNDA (myeloid cell nuclear differentiation antigen)
- MYBPC1 (myosin binding protein C1)
- NFIB (nuclear factor I B)
- OTULINL (OTU deubiquitinase with linear linkage specificity like)
- PACSIN3 (protein kinase C and casein kinase substrate in neurons 3)
- PDE4B (phosphodiesterase 4B)
- PPFIBP2 (PPFIB scaffold protein 2)
- PROM1 (prominin 1)
- PSPH (phosphoserine phosphatase)
- PTCH1 (patched 1)
- RBP1 (retinol binding protein 1)
- RPL36 (ribosomal protein L36)
- RPS11 (ribosomal protein S11)
- RPS4Y1 (ribosomal protein S4 Y-linked 1)
- SCML1 (Scm polycomb group protein like 1)
- SELENOW (selenoprotein W)
- SEMA3A (semaphorin 3A)
- SEPHS1 (selenophosphate synthetase 1)
- SFRP1 (secreted frizzled related protein 1)
- SIGIRR (single Ig and TIR domain containing)
- SMURF2 (SMAD specific E3 ubiquitin protein ligase 2)
- SRGN (serglycin)
- TFF3 (trefoil factor 3)
- TFPI2 (tissue factor pathway inhibitor 2)
- TIMM9 (translocase of inner mitochondrial membrane 9)
- UBE2E3 (ubiquitin conjugating enzyme E2 E3)
- WFDC2 (WAP four-disulfide core domain 2)
